Jak1 Therapy-Associated Myelofibrosis Arising GSE110219 1
Homo sapiens, Enrichr library RNAseq Automatic GEO Signatures Human

Study: GSE110219
Set type: genes differentially expressed between conditions of a GEO RNA-seq study

Up-regulated or higher (250):
STIL GPER1 RAPGEF5 CCDC34 PLK1 KIAA1549L H4C8 KIF24 KCNA6 SAPCD2 RGCC DEPDC1 MEF2B DIAPH3 KIF18A RBBP8 KNTC1 ESCO2 SLC25A27 TACC3 CDCA3 HMGB2 H3C14 ASPM MME
HJURP FBXO43 SLC2A5 CLSPN H3C8 RMI2 RP11-726G1.1 AURKA GSTP1 KIFC1 SMC2 H1-5 ACY3 TUBA1C MND1 CEP55 H2BC17 H3C15 SACK1D NCAPG GNRHR2P1 TPX2 NEIL3 SPAG5 H3C13
CDCA7 WNK2 CENPA H4C3 RAD51AP1 ORC1 KIF4A OVOS2P HNRNPAB ECT2 CKAP5 SMAD1 ARHGAP11A LMNB2 H4C12 BUB1 BZW2 TUBA1B NCAPG2 CCDC150 ATF5 C3orf52 CCNB2 CDCA8 POLA1
PRDM15 UBE2C NUSAP1 TICRR CCNA2 GINS2 KIF20A ESPL1 KLRK1 FANCA ZNF608 CDC20 CIP2A H2AC4 PRKAR1B E2F7 KIF14 KIF11 SMPD3 MCM4 DENND6B CNR1 H2BP1 H3C2 INCENP
DHFR KIF18B CDCA2 TYMS PLK4 BIRC5 KNL1 CKAP2L BRCA1 HMMR CENPE BRIP1 H3C3 CCNF PITX1 TERT KNSTRN CDC25C SHCBP1 LMNB1 U2AF1 CTPS2 MYO3B SHANK2 HIVEP3
DDX12P NLRP11 SSX2IP WDHD1 H3C11 FAM81A RAD54L DNA2 SMC4 H2BC10 AFF2 PARPBP CENPUP2 NPM3 PBK CDKN2A RFC3 CDC25A CTPS1 FKBP5 GTSE1 FOXM1 CDK1 POLQ ASF1B
CIT CENPF PRC1 MCM10 KPNA2 EZH2 MELK CDC6 BUB1B BCAT1 CDCA5 NME1 LDHA KIF23 CADPS TBC1D3K SNRPF PTTG1 UBE2SP1 CDC45 IRAG2 H2AC14 CENPU ELL3 GAPDH
FANCI CD38 DLGAP5 KLRC4-KLRK1 EXO1 KIF15 UQCRH UPF3AP3 DEPDC1B OR2A4 WEE1 CENPW DTL GMNN WDR62 BARD1 ARHGAP11B RUMY2 CCNB1 H2AX H2BC13 AURKB ENPP3 TOP2A TROAP
TRIP13 H2BC11 MAD2L1 H2AC12 H2BC14 H3C10 IGF2BP3 CKS2 UHRF1 RRM1 KIF2C H4C4 H2AC13 MKI67 STMN1 HELLS CENPK H4C13 RACGAP1 GTSF1 MTHFD1L ZWINT DDX11 AHCY GCSAM
NEK2 CTAGE9 WDR76 CHAF1A H4C14 MCM6 NCAPH AC021876.4 NUF2 ANLN SKA3 BCL6 RRM2 CDKN3 RP11-599J14.2 TTK SLC7A5 DTX1 ATP5MF FEN1 H2AC17 ATAD2 E2F8 H3C12 PCNA

Down-regulated or lower (250):
CH17-212P11.4, CH17-224D4.2, IGHV1-3, SLC38A11, TENT5C, GPR132, LY6E, IGHV3-7, CR1, CEBPB, CAPG, KIF13A, OBSCN, IGHV1-2, TNFRSF1B, IGHV1-24, TAGLN, IGHV4-39, FTL, ZNF362, SELL, IGHV2-70, IGKV1-5, IGHV3-33, HOOK1,
YPEL2, EFCAB13, KIAA0408, ZBP1, IGLV1-44, IGKV1D-39, MYADM, FCGR2C, DOK2, FAM169A, IGLV9-49, CDC42BPB, TENT5A, IGKV3-7, MNDA, ITM2C, ABCA2, MLKL, SLC22A15, IGHV3-11, ARHGAP32, IGKV3D-15, IGLV1-40, CH17-60O17.7, FES,
IGHV3-30, IGHV1-58, NDRG1, SOX5, SLC12A6, IGHV2-26, ITGAM, IGHV4-34, IGKV6D-21, GDPD5, IGKV1D-33, IGHV3-49, SSPN, IGHV2-5, ZDHHC14, IGKV5-2, COBLL1, ZNF354C, DHX58, IGLV2-23, ZNF841, IGHV4-61, IGKV1-12, ZNF880, STAT5B,
SYNPO, PPM1M, BMAL1, MEI1, SKI, ATN1, SERPINB6, PRDM1, DSP, IGHV3-13, KDM5B, ZYX, PRKAG2, IGLC3, RAB31, CH17-262H11.1, DENND4C, IGLV3-10, STAT5A, IGLV3-1, IGF1R, LFNG, IGKV3-11, UST, PMEPA1,
SH3BP2, C11orf21, RIGI, HLA-DRB4, FYN, CRTC3, IGLC2, IGHA2, NIBAN1, IGHV4-59, POU6F1, KLF3, IGHV3-74, IGLV2-11, IL10RA, GRAP2, IGLV3-19, CDC14B, MPEG1, IGHV6-1, LRP5, NRIP1, BTN3A1, SLC2A3, CH17-224D4.1,
GBP2, TSPAN32, IGHV4-4, KLF11, TP53I11, KLF7, BIN2, FEZF2, PARP9, IGLV3-25, ARL4C, VSIR, HSPA1A, NT5E, IGKV1-6, TBC1D3D, IGKV1-8, TRIO, IGHV3-53, JAM3, TUB, SOCS3, HLA-F, ADD2, ZBTB4,
SPART, BACE2, IGHV1-18, TXNIP, PREX1, IGLV1-51, IGKV1-39, IGHV1-46, CR2, RAB37, IGHV3-15, SAMD4A, ARHGAP31, DUSP6, TBC1D12, PIK3R5, HELZ2, IGKV1-33, MYO15B, IGKV1-17, IGHV3-73, APP, PARVG, CAPN2, IGKV4-1,
ADAM28, IGKV1-9, CBX7, AC233755.2, CLIP2, BHLHE41, IGHV3-21, PTPRK, OR2A9P, RIN3, THEMIS2, ZNF469, CIMAP1B, GPHN, DDX60L, GBGT1, IGHV3-48, MTURN, IGKV1-27, C1orf115, IGHV3-23, CTD-3074O7.11, IGHV5-51, IGLV3-21, ACP5,
IGHA1, IGKV1-16, CRIM1, CD300A, IFI44L, RHOBTB3, GBP5, NME4, CASP10, SELENOM, KLF8, IGHV4-28, DSE, MUC20, S100A4, RAP1GAP2, AC233755.1, HSPA7, TNR, IGKV2D-28, PARP14, IGLV2-8, IGLV2-14, TMCC3, SPIN3,
TYMP, NR3C2, IGHV3-66, ZNF597, IL24, PXDC1, ARRDC5, DDX60, IGKV2-30, DPEP2, MEGF6, PARVB, ST3GAL1, BIRC3, IGKV2D-24, MAML2, SGSH, IGHV1-69, IGKV1D-12, IGKV3-15, MYO1F, DCHS1, ECHDC2, SNX9, CCSER1
